ORC4
Homo sapiens, Harmonizome dataset LINCS L1000 CMAP CRISPR Knockout Consensus Signatures

origin recognition complex, subunit 4. The origin recognition complex (ORC) is a highly conserved six subunit protein complex essential for the initiation of the DNA replication in eukaryotic cells. Studies in yeast demonstrated that ORC binds specifically to origins of replication and serves as a platform for the assembly of additional initiation factors such as Cdc6 and Mcm proteins. This gene encodes a subunit of the ORC complex. Several alternatively spliced transcript variants, some of which encode the same protein, have been reported for this gene. [provided by RefSeq, Oct 2010] (NCBI Entrez Gene Database, 5000)

Link: https://ncbi.nlm.nih.gov/gene/5000
Set type: gene perturbation
Association: gene-gene associations by differential expression of gene A following perturbation of gene B
Measurement: gene expression by L1000 assay

Increased expression (250):
GNAS, IDE, CST3, SLC39A8, GALNT12, KDM3A, SPINK5, MSX1, GGH, PAK6, CLEC11A, LAMP5, UBE2E3, ACOT9, IFI27, LEFTY1, TGFBR2, KRT1, NFATC3, F2R, ACP6, NRN1, BEX1, TAGLN2, SORD,
PLTP, MAOB, ARID4A, SNAP25, STEAP1, BCHE, LTA4H, SLC35G2, DPY19L1, CDH3, DMAC2L, DRC9, SQLE, DBF4, MYLK, NDP, MRPS33, KIF14, FLNA, PJA2, HOPX, ADORA2B, PRNP, NETO2, CHI3L1,
GNAQ, HSD17B11, KCNN2, DKK1, NRIP1, NDUFB6, MUC5B, S100A7, MYO5C, TLR4, FBXO11, KRT14, IGFBP2, CRABP1, EDN3, ETV1, TPRKB, CLDND1, RPL36AL, EGR3, RAD23B, ITFG1, ACOX2, DUT, ASAP1,
SATB2, RPL26L1, ATP5MG, CAAP1, SCNN1A, MAP2K6, LINC00623, RFK, PSIP1, HMGB1, FOXG1, AQP9, S100A2, DLD, RBM3, DAZAP2, SDHAF3, MOAP1, SLC16A1, GNAI1, RFC2, THYN1, TFPI2, DUSP2, QKI,
AKAP12, CTNNA2, MEX3C, E2F2, ARPC5, ADPRM, EXOC5, SCD, CSPG5, COX7B, AK4, LARS1, BTG3, PFDN4, RNF14, CDO1, SCAMP1, ITM2A, ITGAE, ESD, NUDT11, RPL36, AKAP7, PFKL, PON2,
IL13RA2, CASK, BMP7, ID3, SRI, HSPA13, RSL24D1, CCDC85B, PSAT1, PHF10, CAPZB, PLP1, PLGRKT, PER2, PRDX2, AP1S1, LORICRIN, PMP2, PRDX4, CANX, NPM1, SERPINB4, RMND1, GTPBP8, ABLIM1,
NDUFB1, YIPF5, IPCEF1, DCUN1D4, TSPAN5, NHS, ANXA6, LEPR, EPHX3, LAPTM5, CHMP2B, METRN, LPIN2, PLEKHJ1, SLC4A4, U2AF1, CLCA1, SPINK2, THBS4, TAF9B, GRAMD1B, GPR37, FAM3C, MOCS2, RAB23,
HEY2, ZBTB35, CCL13, SET, RBBP4, PAQR6, ELP5, SLC39A6, MAT2B, MRPL39, TENT5A, NAP1L3, ZNF22, EYA2, PNMA2, NDUFA7, DLST, PLSCR4, CCNB1IP1, CKS2, SERF2, GATAD1, SGPP1, FABP7, PAICS,
KRT10, LY6D, DHFR, FNBP1, CALML5, ALDH5A1, MBIP, MRPL42, CA2, CMTM6, PDAP1, CYTL1, FCGBP, EPB41L4B, MT3, DSC1, MYH11, SUCLG2, SLIRP, KRT2, SPRY2, PPID, PBX1, MT1H, SNRPD1,
IGFBP4, WFDC2, UBE2G2, GANAB, HADHA, ARHGEF6, GGCT, DLK1, TFDP1, ADH5, SLC25A15, CCK, MAPK14, PMPCB, CSRP3, BTBD3, GLUL, PSMD10, IQGAP2, ACTB, AP1S2, GNA13, CXADR, ENO2, ESR1

Decreased expression (250):
SCUBE2, CASP10, SUPV3L1, ZNF586, CFB, CRISP3, ALOX5, PIK3R3, EIF5A, AZGP1, GPNMB, LPAR6, CD44, ITGB1BP1, DIPK1A, PLXNC1, RND3, TBC1D9, AKR1C1, DPP4, PPP1R3C, WNT5A, ECM1, VEGFC, AKR1C2,
AKR1C3, IKZF1, IL7R, LUM, UCP2, FXYD2, NXN, MSMB, L1CAM, CRISPLD2, LCN2, BICC1, HMOX1, PLAAT3, STC1, ZNF91, HSPA6, SCGB1D2, JCHAIN, CNPY3, STAP2, EGF, PDZK1IP1, TGFBI, CYP1B1,
FARP1, PAK1, PEG10, TNFSF10, STUB1, ST6GAL1, IL1B, DAB2, ADCY9, PAEP, BLNK, SPON2, PELI1, GPX2, GJA1, RCBTB2, TUFT1, CCL20, MAMLD1, SDC1, PITX1, PLXNB2, SPP1, PYCARD, TNNT1,
ADAMTS1, PDZK1, CRYAB, AGT, ATF3, FN1, EVI2A, KRT19, ACSL1, PFKFB3, TGFB1, COBLL1, PLCL1, AAMDC, FGFR3, RARRES1, KIAA0930, DUSP5, MX1, PXDC1, SH3BP4, STK38, CHST15, SPOCK1, SLC18A1,
BCAT2, CDH16, LGALS3, SEMA3F, P3H2, STX3, PIP, SCGB2A2, CAPG, GPRC5A, MARCHF8, OSBPL10, SSPN, JUP, FUT1, PKP4, DEPP1, SCPEP1, RAB8A, NUPR1, H2AC6, SOCS1, TSPAN12, VNN1, VTCN1,
GLS, TADA2A, GATA6, ZNF544, RAD9A, SLC39A14, ABCC5, TUBB2A, HOXC6, NOTCH1, NEU1, HMGCS2, HDLBP, IRF7, GAB2, BAMBI, RNF128, PCGF2, CELSR1, TSPAN1, PLEKHF2, NBEA, GAREM1, CUTA, FST,
NAT1, SEMA6A, PLAAT4, CLGN, SOX9, SULT1C2, ASAH1, MLLT11, PROM1, LGALS2, THBS2, SLCO4C1, ADGRG6, IDO1, NTS, FAM114A1, GREM1, SLC20A1, VIL1, THBS1, ARHGAP29, RGS1, FBLN1, DCN, CEMIP2,
EDNRA, RTP4, GADD45A, LAMB1, SLC3A1, PIEZO1, AKR7A2, TM4SF1, FGFR2, ZNF395, DAXX, ACP3, PHLDA1, CCDC86, DOCK9, SEMA5A, TNFRSF14, CLIC3, HPCAL1, HSPA1A, TGFB1I1, ZC3H12A, LIF, SPSB1, ARG2,
NNMT, STK39, MRPS2, NPAS2, RUNX1T1, RAP1GAP2, ARNT2, AQP1, CYB5R1, FILIP1L, RBPMS, SOD2, ANPEP, CREB3L2, MICAL1, SERPINB8, CD180, CEACAM6, GSDMB, ANKRD36, CARD10, PRKCI, TXNDC9, OLFML2A, LRRC15,
RTN2, SGCE, TBC1D16, RAI2, CAPN1, EGFL7, C1orf115, TPST2, ENPEP, MVP, OSBPL3, TAGLN, PARVA, PDGFRA, CSK, NLRP2, IL10RA, SAR1A, TPD52L1, NHERF1, H1-2, TPM2, EHD2, LGALS4, GAS6
